# ANG

Organism: Homo sapiens
Source: CM4AI KOLF21J CRISPRi Gene Perturbation Atlas, Harmonizome

Up-regulated genes (240):
SDR16C5, CST7, MGAM2, DNASE2, TREX2, CHMP2A, CHRNB3, EDAR, FAM209B, SLC35G5, H2AX, RASAL3, LYPD5, INAFM2, ADAM18, GBP4, NPPA, ADGRA1, CCN5, GGCX, SALL4, CBLN3, PHOX2A, C11orf87, SLCO5A1,
SPATA25, SMIM23, MRC1, GFRAL, TBX10, YAE1, AKNAD1, ANGPTL8, SLC60A1, SAG, ITGB1BP1, MAJIN, ZPBP, ASIC4, DGKH, KCNV1, LHCGR, FBXL8, CTSF, CFAP107, SLC17A7, UBQLNL, ABCG8, CCNE1, KCNE4,
PTH, SPMIP1, PCDHGA3, AMH, IL9R, CTXN2, HPX, OTUD6A, ITPKA, C1orf185, ZNF596, ST6GALNAC3, DDX25, PCDHAC2, WFDC13, TMEM183A, PLXNB2, P2RX6, SHE, LRCOL1, CALCOCO2, CIAO1, RASA2, HGD, TYR,
SNTB2, OR8A1, PPDPFL, LILRB4, FZD1, MS4A12, POLDIP3, C1orf53, CPA3, C19orf67, C2CD4B, ERVV-2, TMEM272, RTCA, PDYN, GPRC6A, C15orf62, LRRC72, GORAB, LMOD2, FIBIN, NPPC, SIK2, GPR68, POFUT3,
TDRD10, RUNX3, CCDC83, ARMCX5-GPRASP2, NPFFR1, ARX, ELOVL3, GOLGA6L2, TMEM278, DMP1, VSIR, CEP63, CAPS, OGFRL1, LOC122539214, WDR97, SLC26A1, SCPPPQ1, FBXO39, TAAR6, WDR6, PRR36, ZBTB7B, CLEC12B, CTSW,
ZSCAN25, MAPK8IP3, DSEL, SLC22A6, RIMBP2, ITIH6, BTG4, LY6H, LUZP4, TBC1D3L, ASIC3, RNF183, C1orf146, C19orf81, PRTN3, HLA-DQA2, BARX1, ACR, LTB, CDA, CSNK2A2IP, C13orf46, DNAH12, SNAI2, FPR3,
TM4SF4, ERVFRD-1, NRN1, DNAJB7, CENPU, DLX4, DPPA3, RNF4, BTBD16, OR2J2, PIK3C2A, CCDC9B, ALX4, SPINK1, TMEM82, PTPN7, GLYATL1B, ATP6V0A2, GOLGA8T, CYB5B, LCN12, CEBPA, CHCT1, RRAGC, SACK1G,
GC, TRPC5OS, STMN4, OR1B1, GOLGA8K, SLC7A4, NR4A3, SCG2, MR1, DYNLT4, VWF, EDIL3, ASB17, GBX2, SLX1B, CATSPER3, KCNA2, TSSK4, TFAP2C, PRDM13, GCNT7, PRPH, LIX1, CD200R1, BPIFB4,
SLC39A5, ALPG, ZNF98, TENT5D, OTP, TACR2, TWIST1, EXOC3L1, OR11G2, TRIP10, KRT20, PCDHGB5, CPLANE2, AMHR2, SLX1A, CIDEA, MIP, GPR146, GABRD, KLF14, SLC36A3, OPRL1, KCNJ1, GABRR1, FADS6,
PRLHR, ABR, SLC19A2, GYS2, OPRD1, CCL25, CFH, GPR137B, BAAT, SLPI, RBBP8NL, ARMCX4, NUPR1, SERPINE1, XAF1
